Organism: Homo sapiens
Source: CM4AI KOLF21J CRISPRi Gene Perturbation Atlas, Harmonizome

Up-regulated genes (216):
KIF2B, HAPLN2, CRYGB, H2BC1, ARHGEF15, SULT1C3, IDO2, ZFP3, PHOSPHO1, NECTIN4, FUT2, KCTD4, NACA2, CAMK2B, XCL1, B3GNT4, DDC, KL, CLIP2, ZC3H3, BHLHE40, FGF9, SKOR2, CPLANE2, LIMS3,
DDX4, SMPD1, IZUMO3, PSTPIP1, CPO, PSCA, LPCAT4, CX3CR1, GPR150, ISL2, KISS1, PROSER3, NPY2R, UPK3A, ETV7, SMIM22, PLAAT2, OR2A7, MEIG1, TUBA1B, PCDHGA2, MPV17L, HPD, IFIH1, H4C14,
NANOGNB, BRINP2, C11orf91, LRRC14B, INHBC, CMPK2, CALD1, USP32, DRP2, ACKR1, GRAP2, TIPE2, RPS17, PAX6, SLC37A2, HTR2C, SLC45A1, P2RX1, ECE2, OR56A4, GRIA2, FAM90A11, CD300A, CDKN2B, PSMA8,
GPR87, NGB, PCP4L1, FLACC1, TRMT10B, CD96, CLCN1, PTH1R, KCNE4, IL1R1, XKR4, GJD3, ANO8, AKAP14, TNFRSF18, KCNE1, NSG2, SESN2, ATP1A4, NT5C1B, CCDC174, LDB3, ADAT1, SLC22A10, ZMYND12,
C17orf113, CD68, TCP11, PEX11G, OR56B2, YWHAQ, IGFL3, H2AC1, CAV1, EXOC3L1, F11, PBOV1, NUTM2D, ST6GALNAC1, MCMDC2, MEGF8, HMX2, R3HDM1, GPR34, MAL, MEIOSIN, IFITM10, MMAA, OR52N2, MEIKIN,
HACD1, CNFN, HCRTR1, CFAP300, LY6S, POTEF, NBPF9, CDH10, SFTPB, ZFP92, SLC22A25, UBA52, CALR3, CCDC17, CXCL14, CHST5, PRPH, ROS1, SLC10A6, LITAFD, LOX, SLC6A1, AKR1B10, INCA1, IL18R1,
ZNF160, CCR3, UBE2V2, PRR15L, NXNL1, IFNE, FOLR1, MAGEA4, SLC38A3, SPRR1B, ANXA10, ATP6V0D2, KLHL41, SLC22A9, ERN1, ROPN1B, ADRB1, OIT3, GNA15, OR2A12, ALLC, GCKR, SCML4, GRXCR1, OTOF,
DDTL, PAQR6, CCDC89, BTN1A1, UTS2R, LOC122526780, SOD1, NLN, CPHXL2, REM1, CTXN2, NPIPB15, LGALS4, MUC5AC, FSHR, MGAT5B, DGAT2, C20orf204, TMEM130, PSG8, FIBIN, SMIM47, ATP11A, CCDC166, LURAP1L,
SPACA3, LIX1, FAM209A, COL6A5, SULT1A3, CD7, GNAT3, CYP4A22, TPPP2, MYF5, OR1L6, PRSS57, ELFN2, AAK1, STAT3, ST18

Silenced gene: KLHL15
